Organism: Homo sapiens
Source: Harmonizome dataset LINCS L1000 CMAP Chemical Perturbation Consensus Signatures
Set type: small molecule perturbation
Association: gene-small molecule associations by differential expression of gene following small molecule perturbation
Measurement: gene expression by L1000 assay

Increased expression (212):
CANT1, PKIG, ATF5, RIPK2, ZNF512B, LRIG1, TSPYL4, SATB1, UPF3A, RNPS1, EFNB2, BEX3, CASP9, ZC3H12A, LAMP1, SVIL, IL7R, ZCCHC2, SNX24, MAP3K8, SNRPF, PTPRN, GM2A, SERPINB1, BRPF1,
MBIP, SERPINB4, MTCH1, KCTD7, RABGAP1, GORASP1, PARP8, BRINP2, CRISP3, GPD1L, RBM47, NKX2-1, OXSR1, AMD1, TCEAL4, TMF1, PHLPP1, DDIT3, WAC, RAB20, WHR1, VPS9D1, BASP1, DUOX2, DENND5A,
LTA4H, PDZD8, CEP43, CSRP1, SLC25A36, CCN3, MSL3, OLIG2, AKR7A2, CD320, MNT, DGKI, APC, SPAG16, SAXO6, BMP2K, CDC42EP2, HSPA1A, TCN1, DENND2B, SLC25A37, RABL3, USP32, ADGRG3, SALL1,
NAA50, TTC28, C1S, RAB5A, GAA, SHLD2, NR1D2, TMEM184C, NT5C2, ITGBL1, GALNT1, S100A12, EDNRB, CRISPLD2, CYBB, RAP2A, PLEKHA5, DIO2, URB1, MYH10, ERO1A, PEBP1, USP2, ARHGEF2, FBXO34,
ARID4A, AHCTF1, APPL1, LMO7, OLFM4, CDC42BPB, JMJD6, GMEB2, CRTAP, PDGFRB, EEF1A1, KANK2, CLCN3, TOMM70, TBC1D10B, CDC45, BMPR1A, PLCH1, MSANTD2, PHF3, ZWINT, SCAND1, DHX57, MYL1, GNG11,
VCAN, EXTL2, CRNN, EMID1, TMPRSS11E, TSFM, UBL3, HEG1, ZDHHC18, TMEM100, COPS7A, NPC2, PER3, TRIO, ZEB2, PHKB, PHACTR1, MKRN2, DDAH1, SOCS6, OLFML3, GTPBP4, KIN, NDRG3, NCAN,
IRS2, LRRC17, MFAP1, GNAQ, PHTF1, SOAT1, NXN, SERPINB3, MTARC1, CCDC81, BBOF1, DAAM1, PPP3CC, DAAM2, ARHGEF18, FBXO46, ANKRD26, ARHGEF7, DIAPH2, RMND5B, TBC1D4, DYNC2LI1, TMPRSS11D, NINJ2, GPR85,
DUSP7, GNA11, VAPA, PARN, SGMS1, POLI, RHOF, NMB, PLAGL2, SEC24A, GSAP, GOLGA4, INTS3, CYFIP1, MAP4K3, DYRK1A, BBS1, PPFIA1, POLD3, VCL, POFUT2, WDR37, FOSL2, CHFR, VGLL3,
PDIA5, EIF4G3, DMWD, PLAUR, PIP4K2C, ING1, IFIT2, CACNA1D, CAMSAP1, RRN3, USP8, FAM193A

Decreased expression (385):
RPS3A, RPS14, RPLP0, NTSR1, MRPL12, H2BC5, RUVBL1, MYCNOS, PMCH, RPL30, RPS13, OR1A1, PROP1, LRPAP1, TEX13B, RBPJL, TMED10, PPIEL, KLHL1, ELAC2, NBR2, LGI2, MYCN, LINC01260, ARTN,
TNR, NEK3, PRAMEF11, TAPT1, CST5, LRRC37A3, GRM2, IGFBP3, ARR3, RPS4X, THRB, CD8B, ABCA4, GRM4, ZP2, CLCN2, FKBP4, H2BC9, TMEM74B, CDSN, ECH1, CNTFR, ALOXE3, TSN, ALX4,
PLA2G2F, EFR3B, BTF3, SLC6A7, DCXR, GRIN2C, TFCP2L1, RASGRF1, ACVRL1, ILKAP, ZNF611, BFSP1, ADRA2B, SNX29, AMHR2, AAAS, PRAMEF12, GJA8, LENEP, TRPC2, KCNA2, CST6, CLDN11, FAABTP, FAM76A,
AUP1, KANSL3, GADD45A, NPPC, DCHS2, GFI1, RPSA, ZNF215, FCRL2, SIGLEC9, CYP4F2, TACR2, DBF4B, TFDP3, PDE4C, ZNF721, CNTN2, ANGPT2, MCPH1, ERVMER34-1, NAT2, CNGA1, MMP27, PEX2, PTPN14,
FBXW12, PHC3, FGF3, RPS15, CLMN, PHAF1, ZNF221, RAB40C, ELOVL6, NUDT2, GJC1, APOBR, ATF6B, RHBG, CAV1, FOXD2, COL9A3, PRR11, CALHM2, TRIM45, IL23A, ATP8B1, LMAN2, NPLOC4, JPT2,
ZNF160, CAV2, MGAT5, SERHL2, PODNL1, RPS9, FRMD4A, POP4, RAB40B, ABCA12, KCNN1, ITGA10, MATN1, TRNAU1AP, FGF5, PREP, LPO, DLX4, SULT1B1, POM121L2, CA6, FGF18, COASY, SLC13A4, PREX2,
OTUB2, FASN, NBR1, PRRG3, MMADHC, GPR31, AOPEP, CAMK1G, SLC66A1, HOXC5, RAB30, TEX28, PPCS, INSL5, PMS2P4, SIGLEC6, KRT83, NENF, TOM1L2, MTUS1, PKD2L1, SSTR4, HOXC11, IGFLR1, WNT16,
PON1, POLR2J4, SH3TC2, COL11A2, ST6GALNAC4, GAS8-AS1, TP73, DKK2, GJA5, GPR12, HOXB9, KRT9, CFHR5, ANGPTL8, POPDC2, DOT1L, NOD2, HAUS2, WT1-AS, GPLD1, MAB21L2, IL13RA2, GTF2H3, ASIP, CACNA1E,
FRMPD1, TRIM46, SLC5A7, PAX7, SLC1A6, RPS27, TMEFF1, HYAL4, UTS2, DTX2, CALCR, SYN1, H2AP, ABCB4, ADPRH, EGLN3, PPP1R17, THG1L, DAB1, DOK3, RGR, APMAP, RIMS1, GNAT2, UPB1,
SCN8A, GLRX, HOXB1, PDPR, DSC1, PEX7, EPB41L4A, ELP3, TNPO1, TAGLN3, RORC, PADI3, LINC03124, PSMD5, ANK3, TH, TCP10L, ANGPT4, KLHDC2, RARG, PDE6G, ABO, NKX3-2, HTR3B, PLEKHS1,
SMU1, PDE11A, SEC14L1P1, AMBN, NEUROG2, DIP2A, KLK15, CCZ1B, CEND1, MTSS2, UBE2C, GRIN2A, BTNL2, KIR2DL4, COL9A1, PSMB2, TAF6L, CBX1, PFKFB1, SDK2, GABRA4, CHRNB4, BTNL8, COQ6, HOXD10,
ANXA9, CEACAM4, CLEC1A, ST8SIA2, CD8A, TACR3, IL37, CYP2D7, CNMD, SMARCB1, RBFOX1, RPS29, MMP24, MBTD1, MRPL41, ACD, RPS6KA6, GNG13, ALPK1, EFNA4, MCRS1, TBX10, OR7C2, DHX8, ATP1B1,
ST8SIA4, MAP3K19, FABP6, TLX1, SCAND2P, RPS5, LHX2, CCDC40, GABRR1, PAFAH2, PPFIA2, FAT1, PDYN, NCAPD2, MYBPC3, HLA-DOB, RNH1, ZIM2, SLC17A4, AMZ2, POLR1B, POU2F3, TRPV4, PDE6A, HRC,
CTLA4, CALU, NPBWR2, IFNA14, RFNG, NRBP1, DOK2, OR10C1, CYP2J2, SHB, DCSTAMP, GJB4, ANG, TNNI3, SIRPA, PRDM12, NOS3, NUP88, CCDC30, PIWIL2, IL22RA1, TGM5, CHPF2, NAIP, LAG3,
ARHGAP4, ADGRG2, H4C7, RPL4, FDFT1, PACC1, GTF2H4, LCE2B, MIA, ZNF286A, LZTS1, B3GALT1, ETS1, KLF15, ITGA5, UBE2A, FOXP3, C6orf15, DIPK2B, SH2D4A, ERN2, CSH1, EIF4G2, H2AC14, ABCA6,
HMGCS2, ZNF79, RARRES1, NPFFR1, TANC2, PPT1, EFNA2, TRIM10, EDC3, GCNT4

Gene set: BRD-K64353626
